Gene set: Minodronic acid_SW1417
Species: Homo sapiens
Database: Harmonizome dataset Tahoe Therapeutics Tahoe 100M Perturbation Atlas
Description: Minodronic acid perturbation in SW1417 cell line (Tahoe Therapeutics)
Set type: drug perturbation
Association: gene-drug perturbation associations by differential expression of gene following drug perturbation
Measurement: gene expression by RNA-seq

Increased expression (100):
GAPDH, FTL, RPS12, HSP90B1, RPS3, RPL37A, TMSB10, PTMA, RPS6, MYH9, RPL31, RPL35, LDHA, RPLP2, RPL12, B2M, RPS27A, EZR, PPP1R15A, RPL28, RPL13A, TXNIP, RPS19, LOC112694756, RPS11,
RPS13, RPL19, RPS21, RPS8, KRT8, NDRG1, RPS29, RPL11, CST3, RPL3, RPS17, LOC102724023, RPL8, RPS27, RPL36, RPLP1, PKM, RPS5, ESYT2, RPL37, RPL7A, SRRM2, TPT1, GSTP1, ENO1,
HNRNPH1, IFI6, KRT18, EEF1G, CTNNB1, RPS15A, IFITM3, CENPF, RPL18, RPS15, RPS23, FAT1, MYH14, YWHAB, NONO, NPM1, HYOU1, RPL26, RPL30, ELF3, HNRNPA1, NUMA1, TNIP1, IFI27, P4HB,
HSP90AB1, CEMIP, PGK1, ID1, RPL23, RPL32, RPL9, SLC20A1, CALR, RPS4X, CD9, ACTG1, COX4I1, ADM, DSPP, TUBB4B, HNRNPU, VIM, RPS16, WSB1, SLC25A5, NCKAP1, RPS10, ZNF292, POLR2L

Decreased expression (100):
VCL DCBLD2 NFAT5 ABTB2 BCL2L1 SMURF2 ROCK2 IFRD1 PABPC1 MAML2 SERPINE2 CTNNA1 TOP1 CDK13 NCOA3 SLC20A2 TMEM123 GNAS CBFA2T2 EPS8 NUFIP2 AGAP1 PICALM INTS6 MKLN1
HSPA5 ANKRD11 PTPRN2 ITCH NIPBL MYO1E CEMIP2 ZSWIM6 TPM4 NFIA SDK1 AKAP12 UBAP2 ANKHD1 ZBTB38 SAMD4A LIMS1 STAU1 ARIH1 USP34 SNTB1 EHBP1 PATJ CCND1 WAC
STT3B SLC12A2 NCEH1 PMEPA1 UBE2H UBE2E2 LRPPRC PARP14 RAB7A PDLIM5 CDC42BPA ACTN4 ARFGEF2 LARP4B TNFRSF21 ADIPOR2 SETD2 TMCC1 TBC1D8 LPP MED13L PITPNB JMJD1C HSD17B12 HERC4
COPB2 NF1 KPNA4 TGFA RALY CYB5B ARHGAP12 RABGEF1 FBXO11 SENP5 MED13 NR6A1 TIMP2 CLDN1 ANKRD17 IARS1 CANX FAM107B PPARG SMAD2 FNDC3A DLG1 COG5 RCOR1 ARHGAP35
